Outcomes Talazoparib Romidepsin Mbl2 GSE157434 1
Mus musculus, Enrichr library RNAseq Automatic GEO Signatures Mouse

Study: GSE157434
Set type: genes differentially expressed between conditions of a GEO RNA-seq study

Up-regulated or higher (250):
Pycr1, Prnp, Gm8203, Btn1a1, Cd74, Cystm1, Itgam, Fam171b, Vcl, Glce, Cdon, Gm13237, Stx11, Ggt7, Pde9a, Gm28437, Rpl35rt, Stat3, Igsf9, Aph1b, Pgap1, Cd69, Gm12435, Gbp10, Ang,
Cadm4, Lipg, H2-T27, Vat1, Rhoc, Ankrd50, Aplp2, Spry1, H1f0, Rpl14-ps1, Hk2, Zxda, Lima1, Cd209c, Pld3, Spp1, Eno1b, Bcar1, Rps27rt, Rsad2, Il4ra, Usp43, Samsn1, Grk5, Arl4c,
Mdc1, Ly6a, Rps16-ps2, Kank2, Tmsb4x, Gpat3, Adamts6, Mapk8, Gm9794, Msi1, Gm20431, Atp2b4, H2-Eb2, Ifng, Scn8a, Fbl-ps2, Gm14567, Ccr7, Jaml, AC125149.1, Ica1l, Acer2, Cxcr6, Lrp1, Gm10145,
Tbc1d2, Stbd1, Mapre3, Rps6ka5, Tbl2, Lipa, Septin4, Gm12663, Itih5, Anapc11, Gng3, Fam131b, Tfr2, Cd7, Cpeb4, Myo6, Pagr1a, Gm13284, Tmsb10, H2-Ab1, Cnnm4, Mcub, Gm2541, RP23-62O7.9, Ppard,
Cdh1, Dapl1, Tsc22d1, Zfp608, Gm6863, Septin5, Ldlrap1, Hmgn2-ps1, Gm4332, Extl1, Itgb3, Gm7331, Arid3b, Slc15a3, Dusp6, Slc7a8, Dag1, Gm11007, Rbms2, Notch3, Insl6, Rps27a-ps2, Lpin1, Lysmd1, Atp6v0a1,
Rnd2, Bambi-ps1, Acsf2, Ly75, Zfp385a, Rras, Cd22, Ezh1, Gm4202, Micu1, Gpr19, Gm10163, D630003M21Rik, Gm2007, Fbxo2, Prdm1, Nsg2, Nav1, Fam81a, Galnt10, Gm13597, Styx, Ulbp1, Gem, Ldhd,
Zfp773, Gm5617, Zbtb7b, Dop1b, Paqr5, Mcoln3, Trib2, Acad10, Cacnb1, Sema4c, Rgs2, Dact3, Tenm4, Trim26, Icam1, Kif13b, Pdgfc, Gm13436, Usp18, Rpsa-ps10, Gm10241, Grhl2, Abca5, Acvr1b, Pvr,
Ly9, Gbp2, Srebf2, Fgd6, Irf8, Ccno, Cd52, Gm15427, Cd200r2, Cemip2, Plod1, Rnase4, Ckb, Fndc7, Gm13767, Hopx, Lgmn, Ahi1, Prrg4, Prss16, Caprin2, Lzts1, Pnp2, Tax1bp3, Pgam1-ps2,
Ly6c1, Alox5ap, Thsd1, Slc2a1, Abcc1, Stat1, Golm1, Ccpg1, Dixdc1, Plaur, Gbp8, Abra, Cdkn2b, Rasa4, Mfge8, Grip2, 4933407L21Rik, Phldb1, Gadd45a, Serpine1, Ramacl, Pacsin1, Syt11, Lyz2, Nr4a1,
Pcyt1b, Anxa1, Tmem86a, Rgs9, Grhl3, Il17rd, S100a11, Selenom, Fos, Kcnc1, Cotl1, Cd274, Cpm, Arhgef10, Sgtb, Cttnbp2nl, Shox2, Arl4d, Castor1, Gm37988, Gm8318, Fam217a, Nemp1, Mt3, Erbb3

Down-regulated or lower (249):
2610318N02Rik, A730015C16Rik, A930003A15Rik, Aatf, Ccr9, Acta2, Ahcyl, AI854703, Ak3, Akap8, Ammecr1l, Ankle1, Anp32b, Arglu1, Arhgef18, Atf1, Atp5mc2, B230219D22Rik, Bbs1, Bdh1, Bmi1, Bms1, Brix1, Btf3-ps1, Capn3,
Carnmt1, Cbfb, Cbll1, Cbx3, Ccdc137, Ccdc86, Ccn4, Cd180, Cd96, Cdk2ap1, Cdk6, Cdk8, Chdh, Cog1, Cpsf2, D630039A03Rik, Ddx31, Ddx5, Ddx51, Ddx56, Dek, Dido1, Dlgap3, Dlx1, Dnajc2,
Dntt, Drc8, Dscc1, Eif2ak2, Eif2b1, Eif3j1, Eif4enif1, Entr1, Entrep3, Erhrt-ps, Etaa1, Etf1, Fam98b, Farsa, Fastkd5, Fbl, Fbln2, Fbxl19, Fgf17, Fus, Gabpb1, Gar1, Gemin4, Gm10288, Gm14322,
Gm20708, Gm21778, Gm21981, Gm26920, Gm27029, GM28048, Gm28551, Gm37493, Gm42791, Gm43498, Gm45062, Gm45140, Gm5473, Gm6158, Gm8991, Gmfb, Gnl2, Gnl3, Gpr171, Gramd1b, Grwd1, Gspt1, Gtf3c6, Gtpbp4, Hars1,
Hirip3, Hmgb3, Hnrnpab, Hnrnpd, Hnrnpdl, Hnrnpm, Hsph1, I830077J02Rik, Ibtk, Icam2, Ikzf1, Il15ra, Il7r, Ireb2, Klhdc4, Klhl42, Klk1b14-ps, Kmt5a, Lamb1, Lamb2, Lrpprc, Luc7l2, Lyar, Mbd3, Mettl16,
Milr1, Mis18bp1, Mgat2, Mrpl3, Msto1, mt-Nd3, Mtfp1, Mylk4, Naa15, Naa50, Nanp, Nasp, Nol10, Nol8, Nsd1, Nubp1, Nucks1, Nucleolin, Opa3, Pabpc4, Pafah1b2, Pnisr, Podnl1, Ppig, Ppp1r14b,
Ppp4r1, Ppp4r3a, Pprc1, Prmt1, Prmt3, Prmt7, Pspc1, Ptges3, Ptgr3, Ptpn7, Ptpro, Purb, Pycr2, Rasgrp2, Rbbp6, Rbm10, Rbm12, Rbm26, Rbmx, Rcbtb2, Rcc1, Recql4, Rhox7-ps2, Riok1, Rnasel,
Rnf125, RP23-116P5.1, RP23-325D10.3, Rpgr, Rpl27-ps1, Rpusd1, Rpusd3, Rrm2, Satb1, Sla, Set, Sfpq, Slc16a4, Slc22a3, Smo, Smpd4, Spaca6, Spag16, Spmip8, Spns3, Srcap, Srek1, Srsf1, Srsf2, Srsf5,
Srsf6, Stag1, Styx-ps, Syncrip, Tdg-ps2, Timm9, Tmed5, Tmem254, Tmem38b, Tmem69, Toe1, Trgc1, Trgc2, Trgc4, Trgj4, Trgv2, Trgv4, Trim17, Trip13, Trnp1, Trp53, Trp53rkb, Trub2, Tspan32, Tubgcp5,
Tymp, Uchl5, Unkl, Utp15, Utp20, Vma21, Vps36, Vrk3, Wdr55, Wdr77, Wtip, Xlr4a, Xpot, Yes1, Zbtb26, Zcchc14, Zfp266, Zfp462, Zfp653, Zfp708, Zfp764, Zfp966, Znf41-ps, Zxdb
